# BRD-K39913853

Organism: Homo sapiens
Source: Harmonizome dataset LINCS L1000 CMAP Chemical Perturbation Consensus Signatures
Set type: small molecule perturbation
Association: gene-small molecule associations by differential expression of gene following small molecule perturbation
Measurement: gene expression by L1000 assay

Increased expression (217):
MYH9, ZC3HAV1, SMG5, TUBB2A, ITGB5, TNRC6B, RNF10, GNAS, SPARC, HSPB1, DIAPH1, MDN1, MBOAT7, RANBP10, AP3D1, DNMT3B, NME1, CDR2L, HK1, PRDX1, PTOV1, PARD3, PPME1, COPA, MAP4,
LZTR1, SFSWAP, VDAC2, UBR4, BAZ2A, NUCLEOLIN, IL17RA, SLC15A3, PABPC4, SHFL, ABLIM1, CPSF1, RPAP1, ATP13A2, MRC2, LARP1, DVL3, NOC2L, SRM, HECTD3, TMEM147, MLEC, ACTN1, CKAP5, CASC3,
PLOD3, HBS1L, EIF6, RECQL4, POLDIP3, SUPT5H, TADA2A, SPTAN1, DNM2, PTBP1, JUP, ATP5F1B, GMEB1, SETD5, XKR8, TCF20, MARS1, RHBDF2, USP9X, TNS3, COPG1, SLC35D1, AGL, PARP6, BPTF,
PRKD2, GCN1, GPI, MAST2, HNRNPA1, TMEM184B, YBX1, PI4KA, MCM3AP, GGA3, FNDC3B, HIGD2A, UBA1, SLC39A14, NT5DC2, RNF123, KLF8, FICD, ACIN1, P4HB, MTHFD1, BBOX1, HDGF, MAP2K2, ELL,
GALNT2, SLC7A5, L1TD1, NCOR2, PAIP2B, CTRL, TYK2, IQGAP1, PKD1P1, KMT2A, HDLBP, MICAL3, USB1, EFNB2, SLC1A1, HOMER2, DYSF, KIAA1549L, RNF130, WBP2, PRCC, POLRMT, NOP2, SIRT7, RASGRP3,
HSF1, ADAR, ECHDC2, SNRPA, PPM1G, YWHAH, LIN28A, FOXH1, FAM193B, POU5F1P3, ZFAND3, GIGYF2, ILF3, MRTFA, MAP4K4, STAP2, PADI2, PLEKHB1, AGO2, MED13, RUSC1, PLEKHM2, SLC26A6, EIF3D, KIF13B,
SLC7A1, DDX41, LRRC59, ABCF1, ABL1, MAP7D1, PLAAT3, ZNF335, SH2D2A, TSC1, EIF4B, CRKL, NPLOC4, AP2S1, TOPORS, RAB3B, HMGXB3, FBXO46, SNRPF, NUP98, RBCK1, MKNK2, PGBD5, ZNF208, MACF1,
TIMELESS, KAT2A, TUBB4B, DTX4, CA2, HDHD5, SDC3, IFFO1, ALAD, CCT8, HGS, PLAAT2, ARIH2, KHSRP, C2CD3, TUBB3, CER1, ARHGAP22, RREB1, MSN, ATP5MC2, KCNS3, KAT7, CSDC2, SOWAHC,
RPP38, PRG2, BRPF1, TADA3, SLC38A10, ENGASE, CHD4, RNF220, KDM1A, STARD5, RTL8C, LMNB2, ZNF395, NUP188, ZC3H7B, PCSK7, PLAT

Decreased expression (241):
PPA2, MAD2L1, METTL9, COMMD8, LYRM1, LGI2, PYGO1, EFNB3, COQ3, HADHA, NUDT6, NIPSNAP2, PTGS2, TMEM165, ADH5, C1GALT1C1, LYRM9, CRTAP, KLHDC2, ROBO1, PBK, RAB28, ANAPC10, ACTR6, PPP2R3C,
CIRBP, C17orf75, TMA16, ZNF226, PRKAG1, PPIA, MAP3K7, GNG10, FRG1, ATPAF2, GIN1, HCCS, CCNH, RMDN1, CRIPT, GMFB, WTAP, ZNF785, PSMC6, H2AC18, GNG11, UEVLD, EYA1, UPK1B, WIF1,
HFE, DUSP11, CCT6B, ATRAID, P3H4, GPALPP1, APH1B, TMEM106B, POP4, MCTS1, NDUFB5, ATXN7L1, MRTFB, PLA2G4A, CAPZA2, COPS4, DNAJC15, TRMT61B, AP1AR, EXOG, AFF3, CBX3, PDCD10, SEC23A, ACSBG2,
SLC38A6, CETN3, DUT, AHR, FBXO22, NUP37, SNX2, GMCL1, TSPYL1, TMX1, FGF3, PMCH, TMEM33, CRYBB3, S100A13, YAF2, YEATS4, IER3IP1, CPS1, AIMP1, OARD1, CASP6, ELOVL6, CASP8, MED7,
TWIST1, CCNC, MED31, ELP4, CXCL8, DKK1, PHTF2, DPY19L4, SLC25A30, TMEM50B, HMGB2, SEC22A, SLC25A24, PSMA6, RNF141, NKX6-1, ING2, NFU1, PCMT1, PPIE, ERH, ARFIP1, POLE2, ABHD10, PARG,
RNASE1, DECR1, STAMBP, S100A3, POLR2G, POGLUT2, KCNIP2, NUP54, DCTPP1, ANXA4, ERCC8, COX7A2, H2AP, ZPBP, DGCR6L, PGAP1, MTMR6, LANCL1, SEC24B, SRP9, RBM3, PDSS2, RRP15, CAPZA1, NCBP2,
TM4SF20, RWDD2B, HUS1, EXOSC9, CMPK1, IFT56, ZNF35, PAK1IP1, CCN6, MAP2K6, PMPCB, TIPIN, NSL1, PRPS2, TMEM267, IFT52, PIAS2, HS3ST1, GUF1, AGGF1, GLB1L, MICU2, MRPS31, FSTL4, LSM6,
FERRY3, DIMT1, BRAF, MED28, PPP1R2, LARP7, KRT33A, NDUFAB1, RPS15A, CRYM, CTSC, MR1, LAMA1, TFDP2, GNPDA1, TASP1, HPF1, IRAK4, MAGOHB, CYP2F1, TLR6, HDAC2, ATG5, ARL4A, SLC35A3,
TBL2, SMAD6, PPP1CB, DNALI1, BMI1, SOD2, METAP1, CARD14, PKDREJ, TUSC3, CYTL1, CD58, AGA, ARB2A, RCN2, ZFP37, ATP12A, FGGY, NAA11, VAMP4, SGCB, CLUL1, PDHA2, GEMIN2, HERC2P3,
ATF1, SLC4A7, TXNRD3, CXCL2, DNAJC24, MNAT1, POT1, PTGES, RAB5IF, DCLRE1A, KAZALD1, PIGL, INSL4, LRRC49, WFDC1, DLX5
